Gene set: ABT-491
Species: Homo sapiens
Database: Enrichr library LINCS L1000 Chem Pert Consensus Sigs
Set type: genes differentially expressed after treatment with a drug or compound
Resource: https://maayanlab.cloud/sigcom-lincs/#/Download

Up-regulated or higher (244):
ARHGAP29, CDKN2A, CTSC, AKR1B10, QSOX1, LSP1, CISD1, LHFPL6, TPCN1, TM4SF1, HSD17B2, MGLL, SLC37A4, AK1, EREG, ABCD3, ANPEP, SPA17, LAMA3, SDC4, OLFM4, LCN2, RFTN1, E2F2, SORBS3,
PFKFB3, RFNG, HLA-DRB1, HLA-DRA, TPI1, BIN1, TNIP1, COL9A3, CLC, COMP, GNAS, CCNA1, GPX3, CITED2, SCAND1, ALDH3A2, ALDH2, SCGB1D2, DDAH1, PCNA, IFITM2, MAP4K4, MPC2, QKI, GPRC5C,
ARHGDIB, DLD, SLPI, NBL1, EIF5A, CDA, GOLM1, CEBPB, NRN1, PSTPIP2, TENT4A, CEACAM8, CASP3, ENAH, VTCN1, ID2, ADI1, GPRC5A, FABP4, GADD45B, MMD, TSPAN1, MMP8, ACSL1, ALOX15B,
CRK, CAMP, MICAL2, TMEM123, CSF2RB, NID2, CD9, IFITM1, CAP1, JAK1, SELENOP, PON3, EPHX1, MARCKSL1, TBC1D9, KRT15, CPM, PIN1, MECOM, CCN5, VCL, ORM1, ID1, MRPS2, IFITM3,
CD40, PXDN, CKB, NOSIP, RAB5IF, TPSAB1, MAF, GATA6, HTRA1, CD74, CEP57, AURKAIP1, PHLDA2, TCIRG1, PMP22, FN1, AOX1, HSPG2, FSTL1, S100A2, GNA11, SHB, PLAU, HMGCS2, CENPU,
CCL18, CXCL5, TGFBI, CHMP6, SST, GNG11, CEACAM1, FAM171A1, PMEPA1, KYNU, CCL20, UCHL1, CYTL1, DEFA4, TES, CTTN, CYB5A, HLA-DQA1, INHBB, REEP5, QPCT, ECE1, TAX1BP3, BASP1, ASPH,
KRT7, CNN3, NXN, CP, TENT5A, RTN2, TIAM1, ABHD17A, TYRP1, LAMB1, IGFBP4, SC5D, CST6, TCFL5, MAPKAPK3, ERBB4, GCLM, PRG2, ANXA3, PYCARD, HACD3, ARG1, PDLIM2, MET, CCL2,
LUM, LGR5, LGALS4, AGL, DPP8, PGLYRP1, AZGP1, BPI, NDUFAF3, ECHS1, LTF, TUBA4A, CTSH, PON2, TPSB2, AGR2, UBE2N, ABCC3, SFRP1, DHCR24, DCT, IDE, AKR7A3, MICAL1, SLC75A1,
TUBB4B, LYZ, MMP1, TFPI2, PKM, SMARCA1, HSPB1, GSTA1, GDPD5, FGFR3, ST6GALNAC2, NFATC3, ADH1B, GALE, PMEL, KMO, DAPK1, CYP1B1, SGCB, SPINT2, PLIN2, XPNPEP1, KCTD12, GCNT3, PTK2,
SCYL3, PAPSS2, NFE2L3, ALDH3B1, ACP5, DIPK1A, C7, AKR7A2, CADM1, ADD3, SCGB2A2, STC1, RNPEP, P3H2, SERPINA7, SLC16A6, ALDOA, SNAI2, GRB14

Down-regulated or lower (245):
CHIC2, RGS2, IL1B, BTG3, COQ8A, UBR2, SLC39A14, VSNL1, RAB21, CD44, TXNL4B, PRKCB, STK38L, HNRNPA1, COL4A5, TNFRSF21, PCF11, MGAT2, SHROOM2, SEZ6L2, HSPA8, AKAP8, MYLK, TNFSF4, RSBN1,
CFB, POU2AF1, CSRP2, SEL1L, SYNM, DDOST, PTN, FZD1, COL5A2, SLC33A1, ASNS, SPINK2, PLCB1, MAN2A1, ZNF331, OXCT1, PQBP1, GALNT10, ABCA5, GPER1, PRKCI, AMACR, DPYD, GPHN, PPM1D,
PER2, HIPK1, NTRK2, BICRAL, SPRR2B, GRB7, SCG2, PHKA1, ACOX1, SPTLC1, AIDA, NEBL, ATF5, FCGBP, THAP10, PPP1R10, PIK3CA, LSM5, DDX3X, TMSB15A, UBR7, PFDN5, TMEM38B, NXT2, ELMO1,
KLF10, XK, SLC5A6, RGS1, DAXX, FOXJ3, CD69, NT5E, MT1X, JUP, GSTZ1, WEE1, CNOT4, HILPDA, SLC1A5, ISG20, PPP2R2B, CXCL13, CD200, CDK14, GUCY1A1, EDEM3, ARHGEF3, DNAJC12, ABHD4,
G3BP1, ADNP2, IGFBP3, TAP1, BICD1, CD58, TMX4, DNAJB9, SULF1, PCM1, RRAS2, TFAP2C, SLC16A7, TBC1D15, CAST, SEPHS1, DCUN1D4, AZIN1, TOR3A, DIO2, CDC45, ALDH5A1, CGRRF1, BEX3, CLU,
HLA-DOB, SIAH2, RGS4, CREB3L2, SELENOT, RCN1, CST1, GOLPH3L, DKK1, SERPINA3, RBMX, PPIC, ERVMER34-1, SDF2L1, PIK3C2B, TXNIP, POLR1D, JMJD6, FAIM, TOB2, EBP, CHAC1, CLIC3, PPIB, RGS16,
VLDLR, ZNF395, TLE4, SERPINB4, EIF2AK3, SERPINI1, CUTA, HSPA13, ALDH1A1, BMP7, SEC24A, CHRDL1, GREM1, WDR7, ATP11B, HERPUD1, DEPTOR, TRAM2, CCDC59, ROBO1, CXADR, EIF1B, SLC7A1, SPRR3, BCL11A,
HSPA5, CDH3, SERPINE1, PCGF2, TMEM43, TRIM29, IVNS1ABP, OXTR, EDN3, ATP10D, GSTT2, BAALC, MTDH, GULP1, ADAM28, PIM2, MAP3K5, PDGFC, TAPBP, PERP, SLC38A2, DNAJA3, ASS1, SMARCA2, BCL2,
UBE2J1, GCH1, C2CD5, OSBPL8, HSPA4L, MEIS2, SYT1, TBL1X, MINDY1, CLDND1, HIRA, IKZF1, ZNF264, GRB10, MBOAT7, VEGFA, SERPINB3, CXCL14, IL1A, LAP3, VASH2, PRKCQ, MEIS1, SLC1A3, SPRY4,
CNPY3, EIF4B, ZNF124, TCTA, PSIP1, CDK5R1, MANF, GAL, BCOR, AQP3, MSLN, MAFB, PBX3, IMPDH2, OGT, C2CD2, YBX3, PROX1, RHCG, CASK
